Organism: Homo sapiens
Source: CM4AI KOLF21J CRISPRi Gene Perturbation Atlas, Harmonizome

Up-regulated genes (320):
AANAT, ABCC3, ABCC9, ACADS, ADAM11, ADAM33, ADAP1, ADGRE5, ADGRF1, ADRA2A, ADTRP, AFMID, AGA, AGT, AHSA1, AIFM3, AIPL1, AK6, ALDH9A1, ALG10B, ALX4, AMBP, ANGEL2, ANGPTL8, ANKRD55,
ANKRD62, ANO9, ANXA6, APCDD1, APOBEC1, ARL5C, ASCL2, ASPG, ATF2, ATOH8, ATP5MG, BDKRB2, BEX4, BMP3, BMP8A, BNIP5, BRDT, BTC, C11orf96, C13orf46, C1QTNF9B, C3AR1, CALR3, CAMK2N2, CARD18,
CCDC138, CCDC9B, CCL25, CCN6, CD1D, CD80, CD8A, CDC20B, CDK20, CFAP47, CFAP61, CHADL, CHFR, CHRNA1, CIMIP4, CLEC19A, CLEC20A, CLNK, CNTN6, CRACD, CRYBB2, CSTL1, CXCL2, CXCL5, CYP2A6,
CYP2E1, CYSLTR2, DAW1, DCC, DEFB109B, DES, DGCR6, DKKL1, DNAAF3, DNAJC25, DNAL4, DNPEP, DSN1, DUSP13B, DUSP29, DYNLT5, ECEL1, EFR3A, EIF4G3, ELMO3, EMP1, ENTPD3, ERLN, ETNPPL, EVI2A,
EXOC5, EXOG, FABP9, FAM131C, FAM151A, FAM186A, FAM240A, FAM3D, FBXL7, FGL2, FMO1, FNDC8, FRK, FZD4, GALC, GBP2, GBP6, GCFC2, GCM1, GGPS1, GJB1, GJD3, GLB1, GOLGA8N, GPR12,
GPR83, GRIN3B, GRPEL2, GTF2A1L, GTSF1, GUCY2F, H2BC3, H2BW1, HES2, HPX, HRG, HSD17B13, HTR4, IFNE, IFNGR2, IL1B, INSRR, IRX4, ITGB7, ITIH6, ITPKA, JAML, JPH4, KCMF1, KCNJ2,
KCNK13, KCNMB1, KDM3A, KIAA1755, KIF21B, KLF11, KLK7, KLRF2, KLRK1, KNTC1, LANCL1, LAX1, LDHAL6B, LGSN, LOC122539214, LOC124903317, LORICRIN, LPGAT1, LRRC73, LTB, LTF, LURAP1, LYVE1, MACC1, MAMDC4,
MAN2A1, MAP3K7, MARK3, MAT1A, MBOAT4, MBTPS2, MEPE, MINPP1, MIX23, MPDZ, MPP4, MRAP, MRC1, MS4A12, MS4A4A, MUC1, NKAIN3, NLRC3, NPFFR2, NPIPA8, NPM2, NPNT, NR1I2, NR5A1, NTNG1,
NTRK2, NUMB, NUP93, ODAD1, OPN5, OR10AG1, OR11G2, P2RX7, PABPC1L2A, PCDHB9, PCDHGA1, PCDHGB1, PCSK1, PEX5, PGBD2, PLCD4, PLGLB1, POF1B, PP2D1, PRB2, PRCD, PRG4, PRKG2, PRPF38B, PRR22,
PRRT1B, PSKH2, PXYLP1, RAD17, RAP2C, RAPGEF4, REP15, RFPL3, RGL4, RGS17, RIBC2, RIMBP2, RND3, RNF112, RNF34, RSAD2, SAMD11, SAMTOR, SCN10A, SCN7A, SCNN1D, SELENOV, SERPINA11, SERPINB5, SGK2,
SH2D1B, SIAH3, SLC11A1, SLC16A1, SLC22A16, SLC25A41, SLC30A10, SLC34A3, SLC51B, SLC52A3, SLC9C2, SLITRK3, SMCO3, SMIM5, SMPD1, SMPD3, SOWAHA, SPAG6, SPINK4, SPNS2, SPRR2F, SRPX2, STMN4, STX1B, SYT15B,
TAF1A, TAS2R31, TBX1, TBX2, TCEAL2, TEAD2, THSD8, TIGD4, TLR4, TMEM139, TMEM176A, TMEM201, TMEM213, TMEM236, TMEM255A, TOMM20L, TRAPPC8, TRPV5, TSKS, TSSK6, TTLL12, TTLL8, TUT1, TWIST1, TXNDC2,
UBE2K, UBQLN3, UCN, VPREB3, VPS8, VSX1, VWF, VXN, WFDC9, WNT4, ZBTB21, ZC3HAV1L, ZFAND1, ZIC2, ZMYND10, ZNF419, ZNF534, ZNF597, ZNF737, ZRANB3

Silenced gene: ESYT3
